Set: progressive myoclonus epilepsy DOID-891 mouse GSE47516 sample 516
Species: Mus musculus
Database: Enrichr library Disease Perturbations from GEO
Study: GSE47516
Set type: genes differentially expressed in disease samples or models against controls
Resource: http://www.ncbi.nlm.nih.gov/geo/

Up-regulated or higher (459):
1810009A15Rik, 1810010H24Rik, 2610005L07Rik, 2810025M15Rik, 2810408I11Rik, 2810459M11Rik, 3110040N11Rik, 4930503L19Rik, Grp, 6430706D22Rik, Aaas, Aard, Abca1, Abcc4, Abhd3, Abracl, Acaa2, Ackr3, Acot1, Actg2, Adat2, Adgra2, Adm, Adrb1, Afap1l2,
Ahcy, AI256396, AI464131, Ajuba, Akr1b1, Akr1b8, Aldh1a2, Ampd3, Anln, Anp32b, Anxa1, Anxa3, Anxa5, Arhgap11a, Arhgef39, Ascl1, Asf1b, Aurkb, Baz1a, Bgn, Bhlhe40, Bicc1, Birc5, Bmper, Bora,
Bub1, Bub1b, Cat, Cav1, Cavin2, Ccn1, Ccn2, Ccn4, Ccna2, Ccnb1, Ccnb2, Ccnd1, Ccnq, Cd248, Cdc20, Cdc25b, Cdc25c, Cdc6, Cdca2, Cdca5, Cdca8, Cdh11, Cdk1, Cdk4, Cdk5rap1,
Cdkn3, Cenpe, Cenpf, Cenph, Cenpi, Cenpl, Cenpp, Cenpq, Cep55, Cep83os, Cfap300, Chst8, Chtf18, Ciao2a, Cip2a, Ckap2, Ckap2l, Cks1b, Cks2, Cnn1, Cnn2, Col18a1, Col1a1, Col1a2, Col3a1,
Col4a1, Col4a2, Col5a1, Col5a2, Col6a3, Commd1, Copz2, Cpap, Crlf1, Crtap, Cryab, Crym, Csad, Csrp1, Csrp2, Cthrc1, Ctsh, Cxcr4, Cyp39a1, D17H6S56E-5, Dctn5, Depdc1a, Depdc1b, Dhrs4, Dlgap5,
Dnajc15, Dnajc9, Dnttip2, Dsn1, Dusp1, E130114P18Rik, E2f7, Eci2, Ect2, Eda2r, Ednrb, Eef1b2, Efemp1, Efhd1, Efs, Egr1, Elovl2, Emp1, Emp2, Emp3, Enpp1, Eomes, Errfi1, Esco2, Espl1,
Ezh2, F3, Fam110a, Fam111a, Fam117a, Fbln2, Fbn1, Fbxo5, Fgf7, Fgfr1, Filip1l, Fkbp10, Fkbp9, Fn1, Foxc1, Foxm1, Fstl1, Galk1, Galk2, Galnt18, Gas2l3, Gask1b, Ggh, Gins2, Gja1,
Gm17748, Gm2223, Gm3579, GM6453, Gmnn, Gnai2, Gng11, Gpr137b, Gpsm2, Gpt2, Gpx7, Gpx8, Gsta4, Gstk1, Gstt1, Gucy1a1, Gusb, H19, H2ax, H2az2, H2bc4, Hacd4, Haspin, Hat1, Hes1,
Hmga2, Hmgb2, Hmgn2-ps1, Hmgn5, Hmmr, Hsd11b2, Hsdl2, Hspa1b, Hspa4l, Hspb1, Hsph1, Id4, Ift70b, Ift74, Ift80, Igf2, Igfbp6, Irx3, Irx5, Islr, Itga8, Jpt2, Jun, Kcnn2, Kctd12b,
Kdelr3, Kif11, Kif18b, Kif20a, Kif22, Kif2c, Klf10, Klf2, Klf4, Klhl13, Knstrn, Kntc1, Kpna2, Lama1, Lamp2, Lap3, Larp7, Lgals1, Lix1l, Lmcd1, Lox, Loxl1, Loxl2, Lrrc75a, Lrrk2,
Lum, Mad2l1, Manf, Mbd3, Mcm2, Mcm3, Mcm4, Mcm5, Mcm6, Mcm7, Mdk, Med21, Melk, Mfap4, Mfge8, Mical1, Mir100hg, Mis18a, Mki67, Mlf1, Mmachc, Mns1, Morn2, Msn, Mt2,
Mtap, Mtif2, Mtx2, Myadm, Myh8, Myl9, Naf1, Ncapg, Ncaph, Ndc80, Nde1, Ndrg2, Nherf1, Nhp2, Nid2, Myc, Nr2f1, Nr4a1, Nudt19, Nuf2, Nup37, Nupr1, Nusap1, Nxt2, Oaf,
Oat, Olig2, Pabir2, Pacrgl, Pacsin2, Paics, Pamr1, Parva, Pbdc1, Pbk, Pcdh8, Pcolce, Pcolce2, Pdgfra, Pdgfrb, Pdgfrl, Pdlim2, Pdlim3, Pfdn1, Pgm3, Pgm5, Phgdh, Phldb2, Pierce2, Pimreg,
Pitrm1, Pla2g7, Plce1, Plekhg2, Plk1, Plk4, Plpp3, Pno1, Pole, Rpa2, Postn, Ppic, Ppid, Ppm1m, Pradc1, Prc1, Prim1, Prps1l3, Prrx2, Prss23, Psat1, Psmc3ip, Psph, Ptgr1, Ptgs2,
Pth1r, Pttg1, Pxdn, Pmp22, Rab13, Racgap1, Rad1, Rad51ap1, Rbp1, Rcn3, Rdh5, Rfc3, Rfc4, Rfc5, Rfx4, Rgcc, Rgs4, Rhoj, Rlbp1, Rnase4, Rnaseh2a, Rnf182, Rnf26, Rpl22l1, Rps27l,
Rrm1, Rrm2, Ruvbl1, S100a10, S100a11, S100a4, S100a6, Sack1d, Scrg1, Serinc5, Serpine1, Serpinf1, Serpinh1, Sertad4b, Sgo1, Sgo2a, Shcbp1, Smarcd3, Smc4, Smim3, Smim48, Smtn, Sned1, Snx7, Sox2,
Spag5, Spc24, Stil, Sumf1, Syce2, Tacc3, Tagln, Tbx18, Tctn2, Tead2, Tekt5, Tes, Tfpi, Tfpi2, Tgfb3, Tgfbi, Thbd, Thbs1, Timp1, Timp3, Tinagl1, Tipin, Tjp2, Tk1, Tmed10,
Tmem123, Tmem47, Tnc, Top2a, Tox3, Tpm2, Tpm4, Tpx2, Trim59, Trip6, Tshz1, Tspan12, Ttk, Ttr, Tuba1c, Uaca, Ube2c, Ube2t, Ufl1, Uhrf1, Vasn, Vcl, Vgll3, Vim, Wdr35,
Wls, Wwtr1, Xist, Rad51, Zcchc24, Zfand1, Zfand4, Zfp36l1, Zwilch

Down-regulated or lower (141):
- A830091E24
- Cma2 (chymase 2, mast cell)
- AU021128 (expressed sequence AU021128)
- 2900027M19Rik (RIKEN cDNA 2900027M19 gene)
- Cp (ceruloplasmin)
- Usp18 (ubiquitin specific peptidase 18)
- Ifi44 (interferon-induced protein 44)
- C630016I17Rik (RIKEN cDNA C630016I17 gene)
- Cxcl1 (C-X-C motif chemokine ligand 1)
- Nmnat2 (nicotinamide nucleotide adenylyltransferase 2)
- Rtp4 (receptor transporter protein 4)
- AU021025 (expressed sequence AU021025)
- C130034I24Rik (RIKEN cDNA C130034I24 gene)
- 2310007J06Rik (RIKEN cDNA 2310007J06 gene)
- 5730409N24Rik (RIKEN cDNA 5730409N24 gene)
- 5230400M03Rik (RIKEN cDNA 5230400M03 gene)
- AL023051 (expressed sequence AL023051)
- LOC100504612
- Gm15666 (predicted gene 15666)
- Mageb16 (MAGE family member B16)
- 2310067E19Rik (RIKEN cDNA 2310067E19 gene)
- AA409587 (expressed sequence AA409587)
- A730009E18Rik (RIKEN cDNA A730009E18 gene)
- A430081F14RIK
- Eif2ak2 (eukaryotic translation initiation factor 2-alpha kinase 2)
- 4833428M15Rik (RIKEN cDNA 4833428M15 gene)
- B430203I24Rik (RIKEN cDNA B430203I24 gene)
- 6820402I19Rik (RIKEN cDNA 6820402I19 gene)
- Xaf1 (XIAP associated factor 1)
- 2010109K09Rik (RIKEN cDNA 2010109K09 gene)
- Ago2 (argonaute RISC catalytic subunit 2)
- 3110080O07Rik (RIKEN cDNA 3110080O07 gene)
- Ifi27 (interferon, alpha-inducible protein 27)
- E330018D03RIK
- Lgals3bp (lectin, galactoside-binding, soluble, 3 binding protein)
- 5930405F01Rik (RIKEN cDNA 5930405F01 gene)
- Ifi27l2a (interferon, alpha-inducible protein 27 like 2A)
- 4931432E15Rik (RIKEN cDNA 4931432E15 gene)
- Cstb (cystatin B)
- 8030494B02RIK
- Sorcs1 (sortilin-related VPS10 domain containing receptor 1)
- Xrn1 (5'-3' exoribonuclease 1)
- Pde4d (phosphodiesterase 4D, cAMP specific)
- 6330510M09Rik (RIKEN cDNA 6330510M09 gene)
- 2510017J16Rik (RIKEN cDNA 2510017J16 gene)
- C030026M15Rik (RIKEN cDNA C030026M15 gene)
- A230059L01Rik (RIKEN cDNA A230059L01 gene)
- Gm20199 (predicted gene, 20199)
- A930035E12RIK
- 6330436F06RIK
- Speer3 (spermatogenesis associated glutamate (E)-rich protein 3)
- 9430011C21Rik (RIKEN cDNA 9430011C21 gene)
- Oas1b (2'-5' oligoadenylate synthetase 1B)
- 1700122O11Rik (RIKEN cDNA 1700122O11 gene)
- 9330199C07Rik (RIKEN cDNA 9330199C07 gene)
- 5930433N17Rik (RIKEN cDNA 5930433N17 gene)
- 6330417A16Rik (RIKEN cDNA 6330417A16 gene)
- Lcn2 (lipocalin 2)
- LOC552901
- B930068K11Rik (RIKEN cDNA B930068K11 gene)
- 4930588G05Rik (RIKEN cDNA 4930588G05 gene)
- Sinhcaf (SIN3-HDAC complex associated factor)
- C80258 (expressed sequence C80258)
- AA409261 (expressed sequence AA409261)
- Ifit1 (interferon-induced protein with tetratricopeptide repeats 1)
- 2310050P20Rik (RIKEN cDNA 2310050P20 gene)
- AW555355 (expressed sequence AW555355)
- C130057M05Rik (RIKEN cDNA C130057M05 gene)
- Cxcl5 (C-X-C motif chemokine ligand 5)
- Rgs1 (regulator of G-protein signaling 1)
- 8030445P17Rik (RIKEN cDNA 8030445P17 gene)
- A730073F16RIK
- C3 (complement component 3)
- Oasl2 (2'-5' oligoadenylate synthetase-like 2)
- Fyb1 (FYN binding protein 1)
- C530014P21Rik (RIKEN cDNA C530014P21 gene)
- Slc2a13 (solute carrier family 2 (facilitated glucose transporter), member 13)
- Xkr6 (XK related 6)
- BB211804 (expressed sequence BB211804)
- 6330415B21Rik (RIKEN cDNA 6330415B21 gene)
- 9630005C17Rik (RIKEN cDNA 9630005C17 gene)
- 9630021D06RIK
- AI451458 (expressed sequence AI451458)
- AI480624 (expressed sequence AI480624)
- Stat1 (signal transducer and activator of transcription 1)
- Irgm1 (immunity-related GTPase family M member 1)
- Eif2s3y (eukaryotic translation initiation factor 2, subunit 3, structural gene Y-linked)
- 2610011E03Rik (RIKEN cDNA 2610011E03 gene)
- Srrm4os (serine/arginine repetitive matrix 4, opposite strand)
- Med18 (mediator complex subunit 18)
- B930096F20RIK
- 2310008B10Rik (RIKEN cDNA 2310008B10 gene)
- Dtx3l (deltex 3-like, E3 ubiquitin ligase)
- Isg15 (ISG15 ubiquitin-like modifier)
- 5830490A04Rik (RIKEN cDNA 5830490A04 gene)
- A330076H08Rik (RIKEN cDNA A330076H08 gene)
- Ddx3y (DEAD box helicase 3, Y-linked)
- C130075A20Rik
- B930025B16Rik (RIKEN cDNA B930025B16 gene)
- C230011H18Rik (RIKEN cDNA C230011H18 gene)
- Mmp12 (matrix metallopeptidase 12)
- 5430434F05Rik (RIKEN cDNA 5430434F05 gene)
- Irf7 (interferon regulatory factor 7)
- 6720403M19RIK
- Mamld1 (mastermind-like domain containing 1)
- Pdcd5-ps (programmed cell death 5, pseudogene)
- 2900084O13Rik (RIKEN cDNA 2900084O13 gene)
- Bst2 (bone marrow stromal cell antigen 2)
- 1700003E16Rik (RIKEN cDNA 1700003E16 gene)
- Irf9 (interferon regulatory factor 9)
- D1Ertd564e (DNA segment, Chr 1, ERATO Doi 564, expressed)
- Steap4 (STEAP family member 4)
- 5330423I11Rik (RIKEN cDNA 5330423I11 gene)
- Klk1b26 (kallikrein 1-related petidase b26)
- Gbp7 (guanylate binding protein 7)
- 9330177L23RIK
- D15Wsu126e (DNA segment, Chr 15, Wayne State University 126, expressed)
- 9430047L24Rik (RIKEN cDNA 9430047L24 gene)
- Igtp (interferon gamma induced GTPase)
- Marchf3 (membrane associated ring-CH-type finger 3)
- Uty (ubiquitously transcribed tetratricopeptide repeat containing, Y-linked)
- H2-T23 (histocompatibility 2, T region locus 23)
- 4833414E09Rik (RIKEN cDNA 4833414E09 gene)
- Ark2n (arkadia (RNF111) N-terminal like PKA signaling regulator 2N)
- Gbp10 (guanylate-binding protein 10)
- D5Ertd255e (DNA segment, Chr 5, ERATO Doi 255, expressed)
- Rian (RNA imprinted and accumulated in nucleus)
- 5330430B06Rik (RIKEN cDNA 5330430B06 gene)
- Calb2 (calbindin 2)
- 130004C03
- Srp54b (signal recognition particle 54B)
- Gbp3 (guanylate binding protein 3)
- 5830474E16Rik (RIKEN cDNA 5830474E16 gene)
- LOC552911
- Abca2 (ATP-binding cassette, sub-family A member 2)
- Cxcl10 (C-X-C motif chemokine ligand 10)
- Oas1a (2'-5' oligoadenylate synthetase 1A)
- Parp9 (poly (ADP-ribose) polymerase family, member 9)
- AA986715 (expressed sequence AA986715)
- A230103L15Rik
- Gm4432 (predicted gene 4432)
